Set: PLK3
Species: Homo sapiens
Database: Enrichr library LINCS L1000 CRISPR KO Consensus Sigs
Set type: genes differentially expressed after knockdown, knockout, mutation or overexpression of the named gene
Resource: https://maayanlab.cloud/sigcom-lincs/#/Download

Up-regulated or higher (243):
ABCF3, ACTA1, ADGRL2, ADRB2, AIM2, AKAP12, AKAP17A, AKAP8L, AKAP9, AKR1B10, ALDH1A3, ALDOB, AMOTL2, ANKRD1, ANKRD11, ANO1, ANXA1, ANXA3, AP1S2, ARG2, ARL4A, ARMCX2, ASNS, ASS1, AURKB,
BCAT1, BHLHE40, BHMT2, BMP2, BST2, BTN2A1, CAP2, CARD10, CAV1, CAV2, CCL20, CDA, CDH19, CDK5RAP3, CDV3, CEBPB, CFD, CHAC1, CHD7, CHEK1, CHTOP, CITED2, CKM, CLGN, COL6A1,
CRABP2, CRCT1, CREB1, CRYAB, CSRP2, CTSZ, CXCL10, CXCL11, CXCL13, DDIT3, DDR2, DDX3X, DIP2C, DKK1, DLG1, DMTF1, DNAJA1, DPT, DROSHA, DST, EGR1, ENAH, FABP4, FBN1, FBN2,
FBXL12, FERMT2, FHL1, FIP1L1, FIS1, FOXF2, FOXO1, FRS2, FSTL1, FZD2, G0S2, GBP2, GNG11, GOLGA8A, GOLGB1, GOLM1, GPR88, GRK5, GSDME, HBEGF, HNRNPH3, HNRNPM, HSP90AA1, HSPA1A, HSPA9,
HSPB1, HSPB8, HSPH1, IFI16, IFI27, IFI44, IFIT1, IFRD1, IGF2BP3, IL1A, IL36G, IL6, INHBE, INPP4B, JARID2, JMJD6, KCTD12, KDM6A, KIF14, KLF11, KLHL41, KLK11, KPNB1, KRT14, KTN1,
LAMB3, LAP3, LGALS3BP, LSM5, LYPD1, LYST, MAGEA1, MAGEA12, MAGEA3, MAGEA6, MAP1LC3B, MATN2, MCL1, MDK, MDM2, MET, MFAP4, MMP10, MMP2, MN1, MNAT1, MPDZ, MTX2, MYC, MYH2,
MYL2, NAV2, NAV3, NBPF10, NCOA3, NES, NFE2L1, NIT1, NKTR, NOD2, NPC1, NR4A2, NUP50, NXF1, ODC1, PACSIN2, PAFAH1B1, PALLD, PCTP, PDGFC, PEG10, PFN2, PIK3CD, PIK3R4, PLA1A,
PLAGL2, PLK2, PMM2, PNN, POGK, PPP2R5E, PRNP, PRR4, PTGIS, PTHLH, RBM26, RBM39, RND3, RTN2, S100A12, SACS, SAMD9, SELE, SERPINB2, SGCE, SLC2A6, SLC38A1, SLC39A6, SLC7A11, SMARCA4,
SNAPC1, SON, SPRR2B, SS18, STC2, STXBP2, SVIL, SYNM, TAGLN, TAX1BP1, TENT4A, TGIF1, TGM1, TIMP3, TMEM131L, TNNC1, TNNC2, TOB2, TPM2, TRIB1, TRIB3, TTN, TUG1, TYMP, UBA6,
UBE2E3, UBE3B, UPP1, USP47, USP9X, VWF, WDR26, WSB1, XAF1, XCL1, ZC3H13, ZEB1, ZFAND5, ZFPM2, ZNF232, ZNF281, ZNF423, ZNF804A

Down-regulated or lower (244):
MGST2, BHLHE41, SLC25A14, KCNS3, MRPS2, CD300A, CXCL12, EIF5A, SORBS2, GAL, FAM162A, ADAP1, PROM1, RAB25, CXCL14, TCEAL1, LGR5, ARF3, NTRK2, CDKN2C, SFTPA2, PIP5K1B, EPCAM, XYLT1, TGFBI,
CRAT, PLXNC1, HMGB3, SLC39A8, NPY1R, APLP2, NPTX2, PTPRD, TFF1, CTSO, ASRGL1, KRT8, ATP8A1, SEL1L3, ALDH1A1, NOX1, CAMK2N1, TMBIM4, FGFR3, MAGT1, ACSL5, LTF, NUDT11, HS3ST1, ASCL1,
SIVA1, TMT1A, COBL, PCSK1, LSR, NID2, IL20RA, SNAP25, AMDHD2, SSBP2, ARHGDIB, POLR2I, ICA1, EPHA4, SCARB1, CRIP2, PTPRN2, RAB20, ECI1, LY75, DTX4, DNAJA3, GLB1L2, GLDC, SLC47A1,
APOC1, HMMR, CRYL1, HOXA10, PMP2, DHCR7, IDH2, GATA3, ERMP1, CEACAM5, CXADR, MEF2C, LYZ, WWOX, IRF6, CTSE, FOXG1, EMC7, PNKP, SPRED2, KCNE4, ST14, LYN, PAFAH1B3, HBB,
GUCY1A1, NRGN, ACSBG1, SPINT2, FABP7, NME4, ADO, USH1C, TFF3, SLC46A3, KRT19, TESC, SOSTDC1, CLCA1, PSD3, CAPNS1, SERPINA1, SATB2, ADI1, FCGBP, ZNF226, ADAM28, ETFB, FXYD2, DPP4,
LRBA, VAV3, TCF4, SELENOF, UGT2B28, CDH3, COX7A2, MAP3K5, SLC27A5, MANSC1, CREB3L1, HPCAL1, CLTB, MT3, SPON1, TOX3, ENG, EPS8, NDRG2, CDS1, RAPGEF5, RARRES1, MIF, ITGAE, LAMP5,
MPC1, PLPP3, CYBA, SLC34A2, SLC27A2, AMACR, HS2ST1, MARCKSL1, FA2H, CHST1, SLC44A4, CACNA1D, UCHL1, RUBCNL, BGN, CRIP1, LY86, CRYM, LMO3, SERPINI1, RETREG1, STEAP1, VAMP8, SLC17A7, ACYP2,
HEPH, DNAJC12, DIRAS3, P4HTM, CST6, CA2, SLC4A4, BCL11A, PADI2, ACOX2, ZG16, CLDN10, PON3, RNASE6, SDC2, DLK1, MUC2, MAP7, ITM2A, SLC1A1, KCND3, S100A8, TSPAN12, CHI3L1, ENTPD3,
RNF128, PAMR1, TCIM, HOPX, AKAP7, GJA1, GFAP, HS3ST2, SH3YL1, EMX2, STAR, QPCT, CLDN3, SMAGP, MMP7, NEBL, AHI1, COX5A, JAG2, GRIA2, SLC15A2, SLC5A6, CXCL2, VCAM1, AQP4,
C3, ENO1, ALDH1L1, CYB5A, CDH1, MPC2, FASN, PECR, CHI3L2, EPHB2, BBOX1, TSPAN13, HTRA1, DHCR24, RNASE1, AGR2, LAT2, SPINK2, MGAT4A
